Organism: Homo sapiens
Source: Harmonizome dataset Tahoe Therapeutics Tahoe 100M Perturbation Atlas
Set type: drug perturbation
Association: gene-drug perturbation associations by differential expression of gene following drug perturbation
Measurement: gene expression by RNA-seq

Increased expression (100):
- GBE1 (1,4-alpha-glucan branching enzyme 1)
- NRG3 (neuregulin 3)
- PABPC1 (poly(A) binding protein cytoplasmic 1)
- HSP90AB1 (heat shock protein 90 alpha family class B member 1)
- NLGN1 (neuroligin 1)
- LDHA (lactate dehydrogenase A)
- ENO1 (enolase 1)
- HSP90AA1 (heat shock protein 90 alpha family class A member 1)
- ACTG1 (actin gamma 1)
- VIM (vimentin)
- PFKFB4 (6-phosphofructo-2-kinase/fructose-2,6-biphosphatase 4)
- PGK1 (phosphoglycerate kinase 1)
- ANGPTL4 (angiopoietin like 4)
- SFTPA2 (surfactant protein A2)
- NPM1 (nucleophosmin 1)
- SPTBN1 (spectrin beta, non-erythrocytic 1)
- SQSTM1 (sequestosome 1)
- POTEF (POTE ankyrin domain family member F)
- PPFIA1 (PPFI scaffold protein A1)
- ASPH (aspartate beta-hydroxylase)
- PCBP2 (poly(rC) binding protein 2)
- MSI2 (musashi RNA binding protein 2)
- SLC39A11 (solute carrier family 39 member 11)
- AGAP1 (ArfGAP with GTPase domain, ankyrin repeat and PH domain 1)
- RAD51B (RAD51 paralog B)
- PHLDA1 (pleckstrin homology like domain family A member 1)
- EEF2 (eukaryotic translation elongation factor 2)
- P4HA1 (prolyl 4-hydroxylase subunit alpha 1)
- LOC112694756 (uncharaterized LOC112694756)
- SREBF2 (sterol regulatory element binding transcription factor 2)
- CNIH3 (cornichon family AMPA receptor auxiliary protein 3)
- CANX (calnexin)
- TPM3 (tropomyosin 3)
- NOTCH2 (notch receptor 2)
- FN1 (fibronectin 1)
- PTTG1IP (PTTG1 interacting protein)
- LINGO2 (leucine rich repeat and Ig domain containing 2)
- ATXN1 (ataxin 1)
- ZCCHC7 (zinc finger CCHC-type containing 7)
- MAML3 (mastermind like transcriptional coactivator 3)
- FMNL2 (formin like 2)
- OGA (O-GlcNAcase)
- CSDE1 (cold shock domain containing E1)
- PPFIBP1 (PPFIB scaffold protein 1)
- RERE (arginine-glutamic acid dipeptide repeats)
- CADM1 (cell adhesion molecule 1)
- BNIP3L (BCL2 interacting protein 3 like)
- APOLD1 (apolipoprotein L domain containing 1)
- G3BP2 (G3BP stress granule assembly factor 2)
- AKAP9 (A-kinase anchoring protein 9)
- ZKSCAN1 (zinc finger with KRAB and SCAN domains 1)
- LAMP2 (lysosome associated membrane protein 2)
- TNIK (TRAF2 and NCK interacting kinase)
- PJA2 (praja ring finger ubiquitin ligase 2)
- EYA1 (EYA transcriptional coactivator and phosphatase 1)
- WDR45B (WD repeat domain 45B)
- KDM4C (lysine demethylase 4C)
- EEF1A1 (eukaryotic translation elongation factor 1 alpha 1)
- HNRNPA1 (heterogeneous nuclear ribonucleoprotein A1)
- PITPNC1 (phosphatidylinositol transfer protein cytoplasmic 1)
- EIF3A (eukaryotic translation initiation factor 3 subunit A)
- JMJD1C (jumonji domain containing 1C)
- MSN (moesin)
- CALU (calumenin)
- GLS2 (glutaminase 2)
- RABGEF1 (RAB guanine nucleotide exchange factor 1)
- CHST11 (carbohydrate sulfotransferase 11)
- HSP90B1 (heat shock protein 90 beta family member 1)
- KDM5B (lysine demethylase 5B)
- INPP5F (inositol polyphosphate-5-phosphatase F)
- DIAPH1 (diaphanous related formin 1)
- EHBP1 (EH domain binding protein 1)
- WWTR1 (WW domain containing transcription regulator 1)
- IGF1R (insulin like growth factor 1 receptor)
- EXT1 (exostosin glycosyltransferase 1)
- ITGA3 (integrin subunit alpha 3)
- DNAJC5 (DnaJ heat shock protein family (Hsp40) member C5)
- USP22 (ubiquitin specific peptidase 22)
- BACE2 (beta-secretase 2)
- TANC2 (tetratricopeptide repeat, ankyrin repeat and coiled-coil containing 2)
- ITGB3 (integrin subunit beta 3)
- ABTB2 (ankyrin repeat and BTB domain containing 2)
- CENPF (centromere protein F)
- LSAMP (limbic system associated membrane protein)
- TTC3 (tetratricopeptide repeat domain 3)
- SMYD3 (SET and MYND domain containing 3)
- ARRDC3 (arrestin domain containing 3)
- ENO2 (enolase 2)
- NFE2L1 (NFE2 like bZIP transcription factor 1)
- CTSB (cathepsin B)
- PMEL (premelanosome protein)
- HERC4 (HECT and RLD domain containing E3 ubiquitin protein ligase 4)
- KMT2E (lysine methyltransferase 2E (inactive))
- GPHN (gephyrin)
- SDC4 (syndecan 4)
- SLC2A3 (solute carrier family 2 member 3)
- FAM13A (family with sequence similarity 13 member A)
- EGLN1 (egl-9 family hypoxia inducible factor 1)
- YEATS2 (YEATS domain containing 2)
- CDK19 (cyclin dependent kinase 19)

Decreased expression (100):
HSPA5 SERPINE2 IMMP2L FMN1 CXCL8 CCND1 TXNRD1 WSB1 MAP4 STAT1 ABL2 ICAM1 PLSCR1 RUNX1 NEDD4L TMSB10 CALM2 OXSR1 SP100 RBM39 IFI6 PARP14 NAMPT ANKRD1 CD44
TSC22D2 HNRNPA2B1 ELL2 FRMD5 ERO1A RPLP1 NAA50 RASA2 FTL ERBIN ZFAND3 RPL38 RPL32 ANKRD28 TCF20 HIF1A HDAC9 RPS2 MARCHF1 TFG IFI16 MAN2A1 RPS24 HLA-B RIGI
RPS23 TRIO USP32 LAP3 RPLP2 TPTEP2-CSNK1E NPR2 WDR43 GNAS RNF213 SMURF2 CELF1 NKTR NF1 GPBP1 ST13 IFI44L SLC38A2 ARFGEF2 ETS1 SYNE2 AKAP12 TAF1D NUP153 NRIP1
N4BP1 XAF1 IER3 DYRK1A RPS5 SNX9 IFIT3 SERINC1 RPS6 RTN4 TAX1BP1 RPL34 PNRC1 GNS ITGB1 MAP4K5 SEC62 NOP58 RNF145 FUBP1 LRRFIP2 WDR1 ZEB2 RHOBTB3 HNRNPH1

Gene set: Fedratinib (hydrochloride hydrate)_SK-MEL-2
Fedratinib (hydrochloride hydrate) perturbation in SK-MEL-2 cell line (Tahoe Therapeutics)
